LJP005 MCF7 3H-roscovitine-10
Homo sapiens, Enrichr library LINCS L1000 Chem Pert

Set type: genes differentially expressed after treatment with a drug or compound
Resource: https://clue.io/

Up-regulated or higher (100):
ACKR3, ACSL1, AEBP1, AGR2, ALCAM, ALDH1A2, ANOS1, ARMCX3, ASPN, CD302, CD55, CD93, CDH1, CDH3, CIAPIN1, CLDN3, CLGN, CPE, CRIP2, CST6, CYB5A, CYP1B1, DHRS1, DSP, DYNLT3,
EGR1, ELOVL5, EMP1, EPCAM, FKBP1A, FOLH1, FOS, GADD45A, GHR, GJA1, GNG10, GOT2, HERC6, HLA-DQA1, IFI27, IFI44, IFI44L, IFI6, IFIT1, IGF1, IGFBP7, IRF7, ISG15, JUP, KCNN2,
KCTD12, KRT19, LDOC1, LEF1, LGALS3BP, MAFB, ME1, METRN, MLLT11, MS4A6A, MX1, MX2, MYOF, NMU, OAS2, OAS3, PDLIM5, PEG10, PLBD1, PLS3, POLR2E, PRDX2, PRKCH, QPCT, RPS21,
RPS4Y1, S100A2, SCG5, SERPINF1, SFRP4, SGCB, SHTN1, SLC35A3, SORD, SORL1, SPINT2, SRPX, SRSF9, STEAP1, TACSTD2, THBS2, THSD7A, TMSB15A, TPD52, TSPAN13, TSPAN7, TUBB2A, TUSC3, VAMP8, VAT1

Down-regulated or lower (75):
- ANGPT1 (angiopoietin 1)
- ZBTB38 (zinc finger and BTB domain containing 38)
- OLFM4 (olfactomedin 4)
- CXCL13 (C-X-C motif chemokine ligand 13)
- PRR15L (proline rich 15 like)
- RPP38 (ribonuclease P/MRP subunit p38)
- PPP1R3C (protein phosphatase 1 regulatory subunit 3C)
- CDKN2AIP (CDKN2A interacting protein)
- DENND1B (DENN domain containing 1B)
- GTPBP8 (GTP binding protein 8)
- CCNF (cyclin F)
- KLHL9 (kelch like family member 9)
- H4C3 (H4 clustered histone 3)
- ADGRG2 (adhesion G protein-coupled receptor G2)
- XIST (X inactive specific transcript)
- MYLK (myosin light chain kinase)
- SLC2A5 (solute carrier family 2 member 5)
- CEBPA (CCAAT enhancer binding protein alpha)
- UPF2 (UPF2 regulator of nonsense mediated mRNA decay)
- RRS1 (regulator of ribosome synthesis 1)
- BRCA1 (BRCA1 DNA repair associated)
- SLC7A1 (solute carrier family 7 member 1)
- LTF (lactotransferrin)
- SPP1 (secreted phosphoprotein 1)
- ZFP36L2 (ZFP36 like 2 zinc finger CCCH-type)
- PTN (pleiotrophin)
- FZD7 (frizzled class receptor 7)
- CCNE2 (cyclin E2)
- SCGB1D2 (secretoglobin family 1D member 2)
- TENT5C (terminal nucleotidyltransferase 5C)
- S100A8 (S100 calcium binding protein A8)
- CNOT4 (CCR4-NOT transcription complex subunit 4)
- CKAP4 (cytoskeleton associated protein 4)
- CLU (clusterin)
- TNFRSF11B (TNF receptor superfamily member 11b)
- RARRES1 (retinoic acid receptor responder 1)
- BCL2 (BCL2 apoptosis regulator)
- MAPK6 (mitogen-activated protein kinase 6)
- SUV39H1 (SUV39H1 histone lysine methyltransferase)
- STOM (stomatin)
- JADE2 (jade family PHD finger 2)
- LTBP1 (latent transforming growth factor beta binding protein 1)
- MYB (MYB proto-oncogene, transcription factor)
- KEAP1 (kelch like ECH associated protein 1)
- IGF1R (insulin like growth factor 1 receptor)
- GATM (glycine amidinotransferase)
- ELANE (elastase, neutrophil expressed)
- RALGDS (ral guanine nucleotide dissociation stimulator)
- KAT6B (lysine acetyltransferase 6B)
- PIP5K1B (phosphatidylinositol-4-phosphate 5-kinase type 1 beta)
- ADM (adrenomedullin)
- VAV3 (vav guanine nucleotide exchange factor 3)
- USP6NL (USP6 N-terminal like)
- SPINK1 (serine peptidase inhibitor Kazal type 1)
- SLC24A3 (solute carrier family 24 member 3)
- GABRE (gamma-aminobutyric acid type A receptor subunit epsilon)
- EDN3 (endothelin 3)
- DKK1 (dickkopf Wnt signaling pathway inhibitor 1)
- MMP12 (matrix metallopeptidase 12)
- MAN2A1 (mannosidase alpha class 2A member 1)
- VGLL4 (vestigial like family member 4)
- GOLGA8A (golgin A8 family member A)
- CHI3L1 (chitinase 3 like 1)
- MBD4 (methyl-CpG binding domain 4, DNA glycosylase)
- CADM1 (cell adhesion molecule 1)
- KRCC1 (lysine rich coiled-coil 1)
- CXCL12 (C-X-C motif chemokine ligand 12)
- KIF2A (kinesin family member 2A)
- TOR1A (torsin family 1 member A)
- DBF4 (DBF4-CDC7 kinase regulatory subunit)
- MPO (myeloperoxidase)
- RAPGEF2 (Rap guanine nucleotide exchange factor 2)
- TNPO1 (transportin 1)
- CITED2 (Cbp/p300 interacting transactivator with ED-rich tail 2)
- HSPA2 (heat shock protein family A (Hsp70) member 2)
